Organism: Homo sapiens
Source: Enrichr library LINCS L1000 CRISPR KO Consensus Sigs
Set type: genes differentially expressed after knockdown, knockout, mutation or overexpression of the named gene
Resource: https://maayanlab.cloud/sigcom-lincs/#/Download

Up-regulated or higher (249):
ABCG2 ACOX3 AHSP AKAP7 AKR1B10 ALAS2 ALDH1A1 ALDH2 ALDH3A1 ALDOA ALOX5 ANO10 ANPEP ANXA11 ANXA2 AP2S1 APOBEC3B APOC1 AQP3 ARG2 ARHGAP19 ARL3 ASH2L ASNS ATP6V1D
ATP6V1H BANK1 BBOX1 BLNK BLVRB BPGM C3 CA2 CAPG CAPNS1 CCL4 CCL5 CCR5 CD2 CD3D CD53 CD59 CD8A CDH1 CEACAM5 CFH CFI CHD7 CHEK2 CHL1
CLCN3 CLDN8 CNN2 CNOT4 CNTNAP2 COL5A2 CSGALNACT1 CSTA CXCL12 CYFIP1 CYP1B1 CYTIP DAXX DCXR DDIT4 DEFB1 DHRS3 DHRS9 DIRAS3 DRC9 EAPP EEF1AKMT3 EFEMP1 EGR3 EIF3I
EIF4EBP1 ELF3 ENTPD1 FABP7 FBL FCER1A FECH FOS FRG1 FTO FUCA1 FXYD5 GABRP GBP2 GDI2 GIMAP4 GMFG GPR171 GPR183 GPR65 GRAMD1C GRB14 GRIA2 GSTO1 GSTP1
GZMB GZMK HBD HLTF HMBS HMGB2 HPF1 ICAM3 ID1 IDI1 IFITM2 IFITM3 IGFBP3 IGFBP4 IL15 IL2RB IMPDH2 IVNS1ABP JCHAIN JPT1 KLK10 KLRB1 KRT13 KRT15 KRT18
KRT5 KYNU LAPTM5 LASP1 LCN2 LRBA LSM5 LTA4H LTF MAGEA3 MAGEA6 MAL MAP2K6 MDFIC MET MLF1 MMP12 MMP9 MNDA MPP1 MSMO1 MT1X MUC5AC MUC5B MYL6B
NANS NELL2 NES NMU NUDT21 OLFM4 OLR1 PADI2 PDCD4 PDE4B PDZK1IP1 PF4 PGD PI3 PLAC8 PLAT PLAUR PLGRKT PLK1 PMP2 POLB POLR2I PPBP PRF1 PRKAR2B
PRKCA PRPF4 PSMB3 PSTPIP2 PTGDS PTTG1 PTX3 PUF60 RAB13 RARRES1 RCAN1 RGS10 RPA3 RPP30 RRP8 RTN1 RUVBL1 RUVBL2 S100A10 S100A7 S100A8 SAMSN1 SELENBP1 SELL SERPINA1
SERPINB1 SERPINB3 SERPINB6 SERPINB9 SIRT3 SLAMF7 SLC22A4 SLC25A15 SLC25A37 SLC2A3 SLC30A9 SLC4A1 SLC4A4 SLC7A1 SLC7A11 SLPI SNCA SNRPD2 SORBS3 SORD SPCS3 SRGN STAT4 STEAP1 STK17A
STK24 STOM TAL1 TBC1D4 TCEA1 TCL1A TCN1 TGM2 THYN1 TM6SF1 TM9SF3 TMEM14A TMEM255A TMEM38B TNIP1 TRIM16 TTC1 UBE2S UFSP2 VOPP1 VWA5A XK ZDHHC4 ZFP36L2

Down-regulated or lower (241):
ACKR3, ADCY9, ADGRF5, AGAP1, AGR2, AKR1C1, AKR1C2, AKR1C3, ALAS1, AMIGO2, ANGPTL2, ANKRD11, ANKRD36, APOD, ARHGAP29, ASPN, ATP8B1, BAZ2B, BBX, BCAM, BRD2, BRD4, C1QTNF3, CADM1, CALD1,
CAMKK2, CASP2, CCDC88A, CCN3, CCND1, CD164, CDH11, CDK13, CEP350, CHD9, CILP, CITED2, CLCN7, CLEC2B, CLEC3B, CLGN, COL15A1, COL2A1, COL4A5, COL9A2, COMP, CPE, CREB1, CTSA, CTSD,
CTSK, CUX1, CYB5R3, CYP26B1, DAPK1, DDAH1, DHRS2, DLC1, DNAJA3, DNMT3A, DPT, DPYSL2, DYNC1LI2, EFHD1, EGFL6, EIF1AX, EIF4G1, ELF4, ENPP1, EXT1, FAM13B, FAP, FBLN2, FBN1, FBXW12,
FN1, FNDC3B, FXYD6, GCH1, GEM, GLS, GNA11, GOLGA8A, GPNMB, GSN, GUCY1A1, HACD3, HAUS2, HOMER3, HSD17B2, IFI27, IFI44, IFI44L, IFI6, IFIT1, IGF2R, IL17RB, INA, INSM1, IRF9,
IRS1, ISG15, ITPR3, KAZN, KMT5B, KRAS, LAMP5, LGR5, LMO3, LPCAT1, LPP, MAP4K5, MAP7, MAPK8IP3, MBP, MED13, MEIS1, MFAP4, MFHAS1, MGLL, MGRN1, MMP2, MN1, MTCL1, MTF2,
MTUS1, MX1, MX2, MYB, MYC, MYCN, MYH11, NAV2, NBPF10, NCAM1, NCOA3, NEUROD1, NFAT5, NFATC3, NOTCH2NLA, NPIPA1, NPIPB3, NRIP1, NUAK1, NUP210, NUPR1, NXN, OAS3, OSR2, PAX6,
PCP4, PDGFRA, PDGFRL, PDPK1, PEG10, PEG3, PERP, PFKL, PHACTR2, PHIP, PIEZO2, PILRB, PLEKHM1, PMP22, PNN, POLR1B, PPP2R5E, PPP4R3A, PROM1, PRR11, PRUNE2, PTGER4, PTGIS, PTK2B, RAMP1,
RBP4, RC3H2, REV3L, RGS16, RGS17, RHOB, RHOBTB3, RNASE1, RNF115, RPRD2, RRAGC, RSAD2, RYBP, SAMD4A, SCAF4, SCUBE2, SDC2, SERPINA5, SFRP4, SFTPB, SGCE, SH3BGRL, SHB, SIKE1, SLC26A2,
SLC35D1, SLC38A1, SLIT2, SLIT3, SNX7, SOBP, SOS1, SOX4, SPATA20, SPIN1, SPINK2, SPOCK1, SRSF10, ST18, STK26, SYNJ2, TENT5A, TFAM, TGFBR3, THBS4, TIMM22, TIMP3, TMEM260, TNFSF4, TOPORS,
TOX3, TRIB1, TULP3, TXNIP, WASHC5, WASL, WSB1, XAF1, ZBTB38, ZCCHC2, ZNF12, ZNF160, ZNF423, ZNF611, ZNF721, ZNF91

Gene set: TRAPPC3L
